Organism: Homo sapiens
Source: Harmonizome dataset Tahoe Therapeutics Tahoe 100M Perturbation Atlas
Set type: drug perturbation
Association: gene-drug perturbation associations by differential expression of gene following drug perturbation
Measurement: gene expression by RNA-seq

Increased expression (100):
- CD36 (CD36 molecule (CD36 blood group))
- GPRC5A (G protein-coupled receptor class C group 5 member A)
- PHLDA1 (pleckstrin homology like domain family A member 1)
- PABPC1 (poly(A) binding protein cytoplasmic 1)
- DSPP (dentin sialophosphoprotein)
- IMMP2L (inner mitochondrial membrane peptidase subunit 2)
- PDE4B (phosphodiesterase 4B)
- FAT1 (FAT atypical cadherin 1)
- SLC2A1 (solute carrier family 2 member 1)
- LAMC2 (laminin subunit gamma 2)
- BIRC3 (baculoviral IAP repeat containing 3)
- EEF2 (eukaryotic translation elongation factor 2)
- ATXN1 (ataxin 1)
- PLAUR (plasminogen activator, urokinase receptor)
- FLOT1 (flotillin 1)
- AREG (amphiregulin)
- ITPKC (inositol-trisphosphate 3-kinase C)
- P4HA1 (prolyl 4-hydroxylase subunit alpha 1)
- EGFR (epidermal growth factor receptor)
- CPOX (coproporphyrinogen oxidase)
- RAD51B (RAD51 paralog B)
- EIF4G2 (eukaryotic translation initiation factor 4 gamma 2)
- ITGA2 (integrin subunit alpha 2)
- NAALADL2 (N-acetylated alpha-linked acidic dipeptidase like 2)
- FERMT1 (FERM domain containing kindlin 1)
- EPHA2 (EPH receptor A2)
- EEF1A1 (eukaryotic translation elongation factor 1 alpha 1)
- EZR (ezrin)
- ANXA1 (annexin A1)
- FOSL1 (FOS like 1, AP-1 transcription factor subunit)
- SYNE2 (spectrin repeat containing nuclear envelope protein 2)
- LPP (LIM domain containing preferred translocation partner in lipoma)
- ANXA11 (annexin A11)
- AHNAK (AHNAK nucleoprotein)
- CCSER1 (coiled-coil serine rich protein 1)
- FBXL17 (F-box and leucine rich repeat protein 17)
- HPGD (15-hydroxyprostaglandin dehydrogenase)
- CALR (calreticulin)
- ITPRID2 (ITPR interacting domain containing 2)
- PDE4D (phosphodiesterase 4D)
- TNFRSF10B (TNF receptor superfamily member 10b)
- ZFP36 (ZFP36 zinc finger CCCH-type)
- SGPP2 (sphingosine-1-phosphate phosphatase 2)
- PDIA3 (protein disulfide isomerase family A member 3)
- BBX (BBX high mobility group box domain containing)
- EREG (epiregulin)
- ARHGAP32 (Rho GTPase activating protein 32)
- ARRDC3 (arrestin domain containing 3)
- HSPA8 (heat shock protein family A (Hsp70) member 8)
- SERPINB1 (serpin family B member 1)
- MTUS1 (microtubule associated scaffold protein 1)
- FHIT (fragile histidine triad diadenosine triphosphatase)
- FHL2 (four and a half LIM domains 2)
- RUNX2 (RUNX family transcription factor 2)
- FLNA (filamin A)
- ANXA2 (annexin A2)
- CANX (calnexin)
- PPFIBP1 (PPFIB scaffold protein 1)
- ZNF292 (zinc finger protein 292)
- PARD3B (par-3 family cell polarity regulator beta)
- ANKRD12 (ankyrin repeat domain 12)
- KTN1 (kinectin 1)
- EIF4A2 (eukaryotic translation initiation factor 4A2)
- LRBA (LPS responsive beige-like anchor protein)
- TPM3 (tropomyosin 3)
- SPAG9 (sperm associated antigen 9)
- HIP1 (huntingtin interacting protein 1)
- CD9 (CD9 molecule)
- SUPT16H (SPT16 homolog, facilitates chromatin remodeling subunit)
- ITGB1 (integrin subunit beta 1)
- SPTBN1 (spectrin beta, non-erythrocytic 1)
- ELF3 (E74 like ETS transcription factor 3)
- SLC12A2 (solute carrier family 12 member 2)
- GNAT3 (G protein subunit alpha transducin 3)
- EFNB2 (ephrin B2)
- DST (dystonin)
- ZC3HAV1 (zinc finger CCCH-type containing, antiviral 1)
- NFAT5 (nuclear factor of activated T cells 5)
- ZBTB20 (zinc finger and BTB domain containing 20)
- NCEH1 (neutral cholesterol ester hydrolase 1)
- PPP1R9A (protein phosphatase 1 regulatory subunit 9A)
- TENM3 (teneurin transmembrane protein 3)
- FTH1 (ferritin heavy chain 1)
- TPM4 (tropomyosin 4)
- KDM3A (lysine demethylase 3A)
- SPON1 (spondin 1)
- BCL2L1 (BCL2 like 1)
- ARHGEF1 (Rho guanine nucleotide exchange factor 1)
- CKAP5 (cytoskeleton associated protein 5)
- RPL3 (ribosomal protein L3)
- ENO1 (enolase 1)
- HIVEP2 (HIVEP zinc finger 2)
- SERBP1 (SERPINE1 mRNA binding protein 1)
- NCKAP1 (NCK associated protein 1)
- PRELID2 (PRELI domain containing 2)
- NABP1 (nucleic acid binding protein 1)
- VEGFA (vascular endothelial growth factor A)
- RPTN (repetin)
- GSK3B (glycogen synthase kinase 3 beta)
- VPS13B (vacuolar protein sorting 13 homolog B)

Decreased expression (100):
TMSB10 RPS6 HSPA5 PTMA RPS24 RPLP1 CD55 IER3 RPS19 TPT1 GAPDH RPLP0 TAF1D RPS4X RPL32 RPL23 RPL12 RPL34 ACTG1 MGAT5 FRAS1 LDHA RPL11 OXSR1 RCOR1
RPL35A RPL9 RPL4 RPS17 RPS8 RPS25 RPL31 RPLP2 NPR2 EGR1 RPL13A TUBB RPL7 SCD RPS28 ARF1 RPS5 S100A6 RPL26 FTL RPL35 S100A10 RPL30 RPL36 PRRC2B
CALM1 RPS20 RPS27A RPS16 RPS15 ESYT2 PTGES3 RPS6KA5 RNF145 RPL27A PDLIM5 CALM2 HNRNPH1 TEAD1 PERP BZW2 RBM39 EIF3E RBM25 TRAF3 DDX56 RPL19 HSP90AA1 ESF1 LDHB
RAB7A EIF1 RPS27 CEP350 AGPAT3 ZCCHC7 SLC38A1 NCOR1 SLC20A1 HNRNPU NACA CNOT2 PPP2R2A MT1X MPRIP NPEPPS MORF4L2 CCT4 THSD4 NR4A1 TET3 HMGA1 KITLG MTHFD1L IARS1

Gene list: Benztropine (mesylate)_SW48
Benztropine (mesylate) perturbation in SW48 cell line (Tahoe Therapeutics)
